Organism: Homo sapiens
Source: KEA3, L1000FWD kinase drug targets library
Content: genes that change under drugs that target the kinase (L1000)

Genes (472):
A2M, ABCC6, ADD3, ADGRG2, ADH1B, ADRB2, AGR2, AHCYL1, AKAP1, AKAP12, AKR1B1, AKR1C2, AKR1C3, ALDH1A3, ALDH2, AMDHD2, AMPD3, ANK2, ANO1, ANPEP, AOC1, APLP2, ARHGAP29, ARHGEF6, ASPM,
ATF4, ATP1B1, ATP2A3, ATXN1, AXL, AZGP1, B4GALT5, BDNF, BHLHE41, BIRC5, BMP2, BNIP3, BNIP3L, BPTF, BTBD3, BUB1, C3, C7, CA2, CA9, CALML5, CALR, CAMK2N1, CAPN6, CAV1,
CAV2, CBX1, CCN1, CCN2, CCNA2, CCND1, CCNF, CD24, CD48, CD52, CD58, CD9, CDC20, CDC25B, CDCA3, CDCA8, CDH6, CDK1, CDKN1B, CDKN3, CDR2, CELF2, CENPA, CENPE, CENPF,
CEP55, CERS6, CHI3L1, CHRDL1, CHST2, CITED2, CKB, CKS2, CLDN1, CLDN3, CLIC4, CLTB, CLU, COL1A2, COL3A1, COL4A5, COL9A2, CORO1A, COXFA4L2, CPD, CRELD2, CRIM1, CTNND1, CXCL12, CXCL14,
CXCL3, CYB561, CYP51A1, DAPK1, DCN, DDIT4, DDX17, DDX39A, DEFB1, DENND5A, DEPDC1, DHRS2, DIXDC1, DLC1, DLGAP5, DNAJC6, DUSP14, DUSP5, DUSP6, DYNLT3, EAPP, EBNA1BP2, EFEMP1, EFNA1, EGFL6,
EGLN3, EIF5A, ELAPOR1, ELMO1, EMP1, ENAH, ENO2, EPHA2, EPHB2, ERBB2, ESR1, EXPH5, EZR, FABP7, FAM107A, FAM111A, FAM162A, FBP1, FCER1G, FCGBP, FGG, FHL2, FKBP11, FLRT2, FOSB,
FOSL1, FST, GADD45B, GAREM1, GAS1, GAS6, GAS7, GGT1, GINS2, GLG1, GLRX, GNG11, GOLM1, GPC4, GPI, GPX3, GRB10, GSN, H1-0, H1-2, H2AC8, H2AX, H2BC5, H2BC8, HCAR3,
HDHD3, HEPH, HES1, HEY1, HJURP, HMGB2, HMGCS1, HMGCS2, HMMR, HOPX, HOXA10, HOXC10, HOXC6, HPGDS, HSPA1A, HSPA8, ICAM1, IFI16, IFI30, IGFBP2, IGFBP3, IGFBP5, IGFBP7, IGKC, IGL,
IGSF3, IL17RB, IL7R, IQGAP1, IRF9, ISL1, ITGA10, JAK1, JMJD6, KAT6B, KAZN, KCNMA1, KCNN4, KDELR2, KIF13B, KIF20A, KIF2C, KIF4A, KIFC1, KLF13, KLF5, KLHL21, KLK10, KLK7, KPNA2,
KPNB1, KRAS, KRT13, KRT4, KYNU, LAPTM4B, LBH, LDLR, LGALS3BP, LGR5, LHFPL6, LIMS1, LIPA, LITAF, LMNB2, LPIN1, LTBP1, LTF, LYN, MAD2L1, MAFB, MANSC1, MAOB, MAP2K3, MAP7,
MARCKSL1, MCUB, MDFIC, MDK, MECOM, MFAP3L, MFHAS1, MICALL1, MKI67, MLLT11, MLPH, MPZL2, MS4A1, MSMO1, MSX1, MT1E, MTERF3, MTMR11, MTUS1, MUC5B, MX2, MXI1, MYBL1, MYO6, MYOF,
NACC2, NAV2, NAV3, NBPF10, NCAPG, NDRG1, NDUFB4, NEDD9, NEFH, NEIL3, NEK2, NELL2, NET1, NFE2L1, NPM1, NPTX2, NR0B1, NR3C1, NRCAM, NUDT1, OLFM1, OPN3, ORC6, OXA1L, OXR1,
P3H2, P4HA1, PBX1, PCK1, PCNA, PCP4, PCYOX1, PDCD4, PDLIM1, PDLIM4, PDZRN3, PEA15, PEG10, PEG3, PFKFB3, PGF, PGGHG, PGM1, PHGDH, PHYH, PIAS3, PIEZO1, PLAC8, PLAT, PLBD1,
PLEKHA5, PLEKHB1, PLK1, PLK2, PLOD1, PLOD2, PLPP2, PLPP3, PLXNA1, PMEPA1, PNPLA4, POLR1D, POSTN, PPIH, PPP1R16B, PPP1R1A, PPP3CA, PRDX2, PRKACB, PRKCB, PROM1, PRRC2C, PTEN, PTER, PTGDS,
PTGS2, PTPN12, PTTG1, QPCT, RAB11FIP1, RAB20, RAB3B, RBM3, RBP1, RFNG, RGS2, RHOC, RIPOR2, RNF13, RPS6KA1, RRM2, RRS1, S100A6, S100P, SASH1, SCAMP1, SCEL, SCG5, SCGB1A1, SCGB1D2,
SCGB2A1, SCPEP1, SDC4, SDF2L1, SERINC5, SERPINA1, SERPINB2, SFPQ, SFRP1, SHB, SIGIRR, SKAP2, SLC16A1, SLC16A7, SLC25A36, SLC2A1, SLC2A3, SLC35F2, SLC39A4, SLC39A8, SLC5A3, SLC67A1, SLC6A8, SLPI, SMAD3,
SNAP25, SNX7, SOX4, SOX9, SPAG4, SPC25, SPCS3, SPDEF, SPINK1, SPRY1, SPRY2, SRRM2, STAG2, STAP1, STAT4, STC1, STMN1, STOM, STX1A, SVEP1, SVIL, SYNCRIP, SYT1, TCF21, TCN1,
TES, TFF1, TFF3, TGFBR3, THBS1, TMEM50B, TMEM87A, TNFRSF11B, TNFRSF21, TOB1, TOP2A, TPI1, TPX2, TRD, TREM1, TRIB1, TRIM16, TRIP13, TSKU, TTC3, TUBB2A, TUBB6, TXNDC9, TXNIP, TYMP,
TYMS, UBE2S, UBXN4, UCP2, UGCG, UGT2B28, UPK1B, UQCRC1, VCAM1, VCAN, VEGFA, VGLL4, VIL1, VPS28, VRK1, WASF1, WIPI1, WSB1, WT1, WWTR1, ZBED2, ZNF423

Set: AKT1.EGFR.ERBB2.ERBB4 CPC014 PC3 24H:BRD-K50168500-001-01-2:10
